Organism: Homo sapiens
Source: Enrichr library Old CMAP
Set type: genes differentially expressed after treatment with a drug or compound
Resource: http://www.broadinstitute.org/cmap/

Up-regulated or higher (100):
ACP3 ADARB1 ANGEL1 AP3S2 APOBEC3C APOC1 ARG2 ARL4D B4GALT1 BCL7A BMAL1 CALM1 CARD14 CBY1 CD82 CEP170B CER1 CIDEC COL5A3 CPS1 CRABP2 CRYM CTBS CXCR3 CYB561
DDX3X DGCR11 DIO2 DOK5 DST EDNRB EFNB3 EFS ENTREP1 EPHB4 EPOR ERCC8 FSCN3 GNAZ H2AC25 HDAC9 HLA-DOA IDH3G INHBC ITGA2B KAT2B KRT86 LAMA4 LRRN2 MAGOHB
MAP2K5 MAPK10 MBTD1 MOB3B MSH3 MUC5AC MYL4 MYT1 NELL2 NMT1 NUP160 NXPH3 OTUD4 PADI2 PARD3 PBXIP1 PCIF1 PDK2 PDS5A PHF24 PIP5K1A PPP1R14D RABL6 RCAN1 RHPN1-AS1
RPS4Y1 RUSF1 SALL2 SAXO6 SCAMP5 SCNN1A SDC1 SH2D3A SLC5A2 SLC66A1 SORT1 SRD5A1 STAT4 SUGP1 SYT2 TCP11L1 TES TMEM74B TOM1 TSLIG2 USP46 WWP2 YLPM1 YWHAH-AS1 ZNF350

Down-regulated or lower (100):
DOK2 IL4R TLN1 FMO4 ALPK1 ZNF140 DENND4A GSR RABEPK IRF9 MTERF1 MTG1 PUS7L PKN1 SLC38A10 TRIM8 RAB1B ELP5 WBP2 CAPG RAB8B CCS PDZD8 BSG NGRN
RHOC RNF146 MLYCD CD151 FOXM1 POTEKP SLC27A5 ADAMTS12 CRYBB2P1 CCL2 PPOX IRF2BP1 XAF1 AEN PALS2 AP5S1 AP1G1 PCSK7 PKD2 TINF2 GMPPB SLC22A14 ZDHHC13 TAC3 KIFAP3
ZNF536 ELP3 ECSIT PIK3CA SLC29A3 LTBR TOPORS TPRA1 ENO3 SPR AMT GUSBP3 FAM50B UNKL FES MMP2 CPTP RCBTB2 RRP1 ASAP1-IT1 YJU2 TMEM158 GAB2 AGO2 CATSPERZ
APOBR PACC1 DZANK1 TOR4A CISD1 MAPK12 C9orf40 SREBF1 DDX54 SGK1 SLC38A12 MTERF4 BCL7C HARS1 PEMT FUZ GRPR WDR46 SAMHD1 MNAT1 DUSP2 IGKV1D-13 CHST2 GPRIN2 FRAT1

Gene list: moroxydine-2027
